Organism: Homo sapiens
Source: Harmonizome dataset CM4AI KOLF21J CRISPRi Gene Perturbation Atlas
Set type: gene perturbation
Association: gene-gene perturbation associations by differential expression of gene A following perturbation of gene B
Measurement: gene expression by RNA-seq

Increased expression (9):
SKA3, PREP, UBE2D1, FUNDC1, TSC22D2, GBF1, MAD2L1, PUS7, TMA16

Decreased expression (72):
CEP170, PAPSS1, PTPN2, SAMTOR, GMEB1, ATR, TIMM17B, EBNA1BP2, STRADA, RFTN2, SLC44A1, PLEKHM3, DDX27, UXT, FBXL13, ETV5, KIZ, HMCN2, PSME1, MARCHF7, PSME3IP1, BUD23, MESD, TMEM106C, NOC3L,
ZMYM4, VASP, NOB1, ANAPC11, FAM133B, MRPL37, ORC3, GOLPH3, XRN1, MB21D2, SCN8A, UGGT2, TMED8, RFC5, TNFRSF21, COPS6, SAMD1, SUPT4H1, TPCN1, TSR2, SMIM14, TMTC2, UBAC2, LRRC37A2, PPP6C,
EXOSC10, IRAK1BP1, ERGIC1, LAPTM4A, PHKB, ZNF35, EXOC5, FEM1B, ZFR, OPHN1, XPOT, MYL12A, RSBN1, OGDH, LSS, BRINP1, NCOR1, MED12L, OSTC, POLR3G, GNG4, COA4

Gene list: CCT3
chaperonin containing TCP1, subunit 3 (gamma). The protein encoded by this gene is a molecular chaperone that is a member of the chaperonin containing TCP1 complex (CCT), also known as the TCP1 ring complex (TRiC). This complex consists of two identical stacked rings, each containing eight different proteins. Unfolded polypeptides enter the central cavity of the complex and are folded in an ATP-dependent manner. The complex folds various proteins, including actin and tubulin. Alternate transcriptional splice variants have been characterized for this gene. In addition, a pseudogene of this gene has been found on chromosome 8. [provided by RefSeq, Aug 2010] (NCBI Entrez Gene Database, 7203)
